Set: Sinomenine_COLO 205
Species: Homo sapiens
Database: Harmonizome dataset Tahoe Therapeutics Tahoe 100M Perturbation Atlas
Description: Sinomenine perturbation in COLO 205 cell line (Tahoe Therapeutics)
Set type: drug perturbation
Association: gene-drug perturbation associations by differential expression of gene following drug perturbation
Measurement: gene expression by RNA-seq

Increased expression (100):
LMO7, INTS6, HSP90B1, DNAJC15, HSPA5, LRCH1, SPTBN1, SMAD3, DNAJC3, CYP3A5, CANX, GOLGB1, GFPT1, MBNL2, GCLC, BTBD9, COG6, TTC3, ERN1, ANXA2, DST, SPRED1, SIPA1L2, ZBTB20, ERRFI1,
CTNNA1, AHI1, TMTC2, GULP1, UGDH, SEC24D, SAMD4A, SUCO, PHF3, RUNX1, PMM2, HCN1, PIBF1, SLC12A2, DIS3, CTBP2, TOX3, EIF2AK3, CALU, SEC31A, YAP1, AHNAK, PDIA4, COPA, SNTB1,
P4HB, AGR2, APLP2, PDZD8, SQSTM1, HM13, SHB, TM9SF2, PPP6R3, ZSWIM6, HDLBP, HIVEP2, SEC24A, UBR2, RFFL, DUSP16, GOLGA3, RERE, ZCCHC7, ATOSA, EPB41, UBAP1, RABGEF1, LAMB3, HBS1L,
USP53, TRPC4AP, RPS6KA3, COG3, MAP7, AFF1, SSR1, SEL1L, KMT2C, ERO1B, GALK2, PJA2, ZFAND3, TOP1, PLSCR2, PDIA3, NCOA3, CALR, ERLEC1, KYNU, UBL3, FNDC3A, CLTC, KHDC4, ZNF451

Decreased expression (100):
B2M, EPSTI1, TPT1, ZMYND8, LYZ, PTMA, IFI6, LCN2, STAT1, C6orf132, HLA-B, MACC1, IFI27, GAPDH, STS, ERBIN, MX2, EGR1, TMSB10, NDRG1, MX1, AREG, TSHZ2, KRT19, NPSR1,
TXNIP, LOC102724023, RPL35A, ZFP36L1, HLA-C, PLA2G2A, RABGAP1L, PLSCR1, RNF213, ACTG1, RPS6, S100A6, EIF2AK2, KLF6, HLA-A, MT2A, SLC38A1, RAB7A, FTL, FTH1, CTSD, LY6E, SP100, IFITM3, PMP22,
PERP, RPL23, EGLN3, RIGI, CLDN4, IFIT3, SYNE2, LOC112694756, TPI1, CST3, ISG15, PABPC1, EFHD2, IGFBP3, POTEF, RPS19, CSTB, NT5C3A, CHST11, TM4SF1, ATP1A4, S100A11, RSAD2, ARHGAP26, EPCAM,
XAF1, PHLDA1, PTBP3, LIMA1, ELF3, ZNF292, IFIH1, NCKAP5, VDAC1, RHOBTB3, MDK, CMPK1, ERO1A, CCNL1, PKM, ENO1, EPS8, RAB11FIP1, DDX60, TACSTD2, RPL34, PARP9, LAP3, NUCKS1, CD2AP
